Gene list: CPC006 MCF7 24H-BRD-K81473043-0.35
Species: Homo sapiens
Database: Enrichr library LINCS L1000 Chem Pert
Set type: genes differentially expressed after treatment with a drug or compound
Resource: https://clue.io/

Up-regulated or higher (70):
ADH5, AHCYL1, AKR7A2, AKT1, ALDH3B1, ALOX5AP, AP3S2, ASPM, AURKA, BIRC2, C11orf58, C5, CAMK2B, CAPN1, CAPN10, CCNA2, CCND2, CCR1, CDKN2D, CIB2, CLU, CNDP2, CNTNAP2, CTAGE11P, CTR9,
CUL5, CXCL10, DDR2, DENR, DHRS2, DICER1, DST, DYNC1LI2, ERG28, ETV2, FBXL6, FOSL2, GLRX, GTF2H3, HIGD1B, HIGD2A, HUS1, IDUA, IGFBP1, INTS9, IQGAP1, ITGB2, L1CAM, LARP1, LIG3,
MRPL24, MTHFD2, NCR1, NPAS1, NRTN, PLCB3, PPP2R5B, PSMA7, PTPRC, PXMP2, SHC1, SPRED2, SUGCT, SYNGR3, TLCD3A, TP53BP1, TRIM13, ZDHHC6, ZNF586, ZWILCH

Down-regulated or lower (132):
GABPB1 IKBKE ARF1 GABRQ ATP2B1 PLK1 H2AC6 SMNDC1 HPGDS ADGRE3 CCT5 CCL4 HSF1 EGFL6 NUP133 GRIA3 ASTN1 APP ARPC2 LRBA GABBR1 HLTF TSPAN4 MRPL19 GPC4
ANKRA2 CYP2W1 CCL11 GNA11 CMA1 ALOX12B DPP6 GART IPO9 TRIB1 BGN ABCA5 ESRRA FOLR1 CHMP6 ARFIP1 AAGAB CEP290 GPER1 EED ALOX12 MACF1 CAPN2 NRAS CREBL2
GINS3 CTNS ARL1 PSMG1 E2F3 SLF2 GABRG2 CCDC93 HLA-DRA ADRA1A H3-3B BCAP29 PRKACA CDC25A ZMYM2 FEM1C ASMT EIF1 GRAMD4 MAPK13 AKR1B1 POP4 PTMA APBA2 DSCC1
C2 EIF4EBP1 ALCAM CTTN GRM2 RRP8 ATP2B2 FOLH1 CDC40 BCL6 AGFG1 FER1L4 IARS2 FGF2 URI1 ANO10 RFX5 NOS2 ARPC5 HES1 GIP DICER1 H2AC4 ADI1 CSH1
AIF1 GAS7 PECR PRAF2 GH1 ACOT7 FXYD3 ATP6V1D ATP2C1 HEBP1 RRS1 ASIC4 GPX7 BCLAF1 THAP11 BAZ1B GUCY1A2 UBE3C RPS6 ABHD2 TIMM9 COX5B TRAM2 ALDOB CNOT4
FTCD NR4A2 CSNK1G1 GOSR2 DOCK6 BCKDHB CHST3
